Gene set: Mouse hippocampus 4 months vs 20 months GSE48911 aging:389
Species: Mus musculus
Database: Enrichr library Aging Perturbations from GEO
Study: GSE48911
Set type: genes differentially expressed between older and younger samples
Resource: http://www.ncbi.nlm.nih.gov/geo/

Up-regulated or higher (271):
2900097C17RIK, Actr2, Akr1a1, Aldoa, Amd1, Amfr, Apod, Apoe, Arpc3, Arpc5, Atp1b3, Atp5f1c, Atp5f1e, Atp5me, Atp5mf, Atp5mj, Atp5mk, Atp5pd, Atp5pf, Atp5po, Atp6ap1, Atp6ap2, Atp6v1f, B2m, BC094435,
Bhlhe40, Bsg, Ca2, Hpca, Calm2, Calm3, Camk2b, Canx, Capza2, Cct5, Cd81, Chchd10, Chchd2, Chn1, Clic6, Clu, Cnbp, Cnn3, Cnr1, Coa3, Cox4i1, Cox5b, Cox6b1, Cox7a2, Cox7c,
Cox8a, Coxfa4, Cryab, Csrp1, Cyc1, Dbi, Ddx5, Dnaja1, Dpysl2, Dstn, Dynll1, Dynlrb1, Dynlt3, Ecrg4, Eef1a1, Eef1b2, Eif4a1, Elob, Enpp2, Fam107a, Fau, Fkbp1a, Fth1, Ftl1, Gabarapl1,
Gapdh, Gas5, Ghitm, Gja1, Gjb6, Glrb, Glul, Cycs, Gm10221, Gm10268, Gm10269, Gm11847, Gm14419, GM19420, GM20253, Gm2710, Gm5526, Gm5805, Gm6402, Gm6788, Got1, Gpi1, Gpm6b, Gpx4, H2bc13,
H2bc4, Hba-a2, Hbb-b1, Higd2a, Hint1, Hmgb1, Homer1, Hsbp1, Hsp90b1, Hspa5, Hspa8, Hsph1, Htra1, Iqschfp, Itm2c, Kctd12, Laptm4a, Laptm4b, LOC100044627, LOC100048552, LOC630855, Malat1, Manf, Mapre2, Mdh1,
Mdh2, Mff, Mmd, Mobp, Morf4l1, Pfn2, Mrfap1, Mrps33, Mt1, Mt2, Myl6, Naca, Ndfip1, Ndufa2, Ndufa3, Ndufa5, Ndufa8, Ndufb3, Ndufb4c, Ndufb9, Ndufc1, Ndufc2, Ndufs5, Ndufv2, Nedd8,
Nme1, Nme2, Oat, Oaz1-ps, Olig1, Pdia3, Pfdn5, Pgk1, Pgrmc1, Plekhb1, Plk2, Plp1, Ppp1ca, Ppp1cb, Ppp1r3c, Ppp3r1, Prdx5, Mbp, Psmb3, Psmb4, Ptgds, Qdpr, Rab18, Rab7, Rabac1,
Ran, Rheb, Rnaset2b, Rnf7, Rpl10a, Rpl11, Rpl12, Rpl13, Rpl14, Rpl14-ps1, Rpl15, Rpl17-ps10, Rpl18, Rpl18a, Rpl21, Rpl22l1, Rpl24, Rpl27, Rpl27a, Rpl32, Rpl34, Rpl35, Rpl35a, Rpl36al, Rpl36a, Rpl37a,
Rpl37rt, Rpl38, Rpl4, Rpl6, Rpl7, Rpl7a, Rpl8, Rpl9, Rplp1, Rplp2, Rpn1, Rps11, Rps12, Rps13, Rps14, Rps15, Rps15a, Rps17, Rps19, Rps23, Rps24, Rps25, Rps27a, Rps27rt, Rps29,
Rps3a1, Rps4x, Rps5, Rps7, Rps8, Rps9, Rtl8c, Sap18b, Saraf, Scg5, Selenok, Selenop, Serinc1, Sgk1, Sh3bgrl, Skp1, Slc25a4, Slc2a1, Slc30a9, Slc4a10, Snrpd2, Snrpn, Snx17, Spop, Swi5,
Tcp1, Tmed2, Tmsb4x, Tmx2, Tpi1, Trf, Ttr, Tuba1a, Ubb-ps, Ubc, Ubl3, Uqcr11, Uqcrh, Uso1, Vps35, Vsnl1, Vti1b, Xbp1, Ywhaq, Zic1

Down-regulated or lower (329):
Ppia, Sh3glb2, Fyn, Gfap, Tmem132a, Trank1, Arhgap33, Mapre3, Vamp2, Trim32, Pltp, Penk, Map7d1, Ttc9b, Tuba1b, Usp11, Hk1, Dtx3, Faim2, Crmp1, Pebp1, Wbp2, Eml2, Megf8, Pla2g7,
Hpcal1, Ttyh3, Mmp17, Pkm, Ctxn1, Syt11, Palm, Nnat, Brsk1, Shisa4, 2310022B05Rik, Meg3, Psmb7, Tubb4a, Tecr, Syn2, Set, Rtl8a, Kcnb1, Cnp, Magee1, Sptbn2, Gm16374, Trim3, Ddn,
Prmt8, Nalf1, Gsk3a, Rogdi, Pdxp, Eef1a2, Kif1a, Coro2b, Dctn2, Bex1, Sncb, Egr1, Scn1b, Klc2, Gpr37l1, Rab15, Camk2a, Basp1, Flywch1, Prkcg, Clta, Epn1, Podxl2, Scamp5, Rap1gds1,
Smim13, Cpne6, Psap, Mtch1, Dctn1, Snhg11, Cplx2, Eef2, Bsn, Alg2, Dnm1, Iscu, Carm1, Celsr2, Stxbp1, Ndufa13, Nova2, Fam131a, Pnma8b, Prkar1b, Rimbp2, Adgrb1, Gm4076, Rims1, Nrn1, Kifc2,
Atp6v1g2, Dlgap4, Chd3, Rpl39-ps1, Tmem59l, Tubb2a, Mapk8ip3, Grina, Snph, Mapt, Pianp, L1cam, Pdcd4, Tspoap1, Npdc1, Cbx6, Rnf11, GM3601, Pde1b, Slc22a17, Fbxl16, Gpr137, Retreg2, Fkbp8, Prkcb,
Rpl3, Zmiz2, Adgrb2, Smarcc2, Uba52, Fam81a, Cacnb3, Clstn1, Mef2c, Gpr162, Ndrg2, Macroh2a1, Grk2, Cygb, Pfkl, Pcbp1, Cadm3, Slc25a22, Rps6-ps4, Git1, Glyr1, Actr3b, Tmem130, Srcin1, Aplp1,
C030034E14Rik, Tma7, Hap1, Reep5, Phyhip, Camk2n1, Gnai2, Eif1b, Camk2n2, Mras, Clip3, Nptxr, Tmcc2, Dlgap3, Ndrg4, Eid2, Arpc2, Caly, Arglu1, Cadm1, Rasl10b, Sptan1, Psma4, Purb, Strn4,
Plcxd2, Tspan7, Prickle2, Rnf208, Rad23b, Ptk2b, Sparc, Cyp46a1, Stx1a, Scaf1, Ywhab, Fgf13, Atp1b2, Thra, Rnu7, Sv2b, Sv2a, Ctnnd2, Slc30a3, Calr, Igsf8, Vcp, Mink1, Mapk3, Trp53i11,
Usp46, Rab5c, Adgrl1, GM19558, Tpt1, Sptbn4, Maged1, Ly6h, Ldhb, Pip4k2b, Nrgn, Mpp2, Rpl28, Septin3, Slc1a2, Pcsk1n, Pld3, Slc17a7, Ptov1, Cpe, Map1lc3a, Plppr4, Lingo1, Dnajc27, Dlg4,
Tubb5, Ptma, Spock2, Pip5k1c, Slitrk5, Gap43, Slc25a23, Ptms, Gdi1, Gpm6a, Syn1, Actl6b, Ncdn, Rap1gap2, Septin5, Hdac5, Eno2, Atp6v0c, Atp6v0a1, Efnb3, Phlda1, Ehd3, LOC100503721, Camkv, Ywhae,
Ptprn, Camta2, Slc12a5, Kif5a, Sez6l2, Gnao1, Dact3, Arl8a, Stmn2, Atp1a2, Cdk5r1, Syp, Grik5, Zcchc18, Plppr2, Necab2, Ttc7b, Lmo4, Rph3a, Apbb1, Jph4, Unc5a, Cnih2, Tmbim6, Nell2,
Arhgdia, Ywhah, Rbfox3, Pacsin1, Thy1, Frrs1l, Itpka, Cep170b, Adcy1, Chst1, Olfm1, Wfs1, Shank3, Mcf2l, Rhob, Map1a, Tmem179, Nlgn2, Nudt3, Vgf, Ski, Rtn1, Emc10, Nptn, Slitrk1,
Pcdhga10, Flot2, Tmem151a, Rasgef1a, Actb, Gabbr1, Tle5, Hdac11, Prrt1, Ap2a1, S1pr1, Cic, Ina, Cldn25, Psd, Cyfip2, Daam1, Vstm2l, AY036118, Prkce, Bhlhe22, Atp1a3, Cmip, Capns1, Atp6v1a,
R3hdm2, Jund, Hpcal4
